Organism: Homo sapiens
Source: Enrichr library LINCS L1000 Chem Pert
Set type: genes differentially expressed after treatment with a drug or compound
Resource: https://clue.io/

Up-regulated or higher (8):
- CACNA1I (calcium voltage-gated channel subunit alpha1 I)
- XBP1 (X-box binding protein 1)
- NUP188 (nucleoporin 188)
- DCAF8 (DDB1 and CUL4 associated factor 8)
- ATP5MJ (ATP synthase membrane subunit j)
- SEC22B (SEC22 homolog B, vesicle trafficking protein)
- NPR2 (natriuretic peptide receptor 2)
- CTSB (cathepsin B)

Down-regulated or lower (7):
- ENDOU (endonuclease, poly(U) specific)
- HIF3A (hypoxia inducible factor 3 subunit alpha)
- TARBP1 (tRNA guanosine 2 -O-methyltransferase TARBP1)
- CAPG (capping actin protein, gelsolin like)
- CRB1 (crumbs cell polarity complex component 1)
- BRCA2 (BRCA2 DNA repair associated)
- ASGR2 (asialoglycoprotein receptor 2)

Gene list: CPC004 VCAP 24H-rhamnetin-10.0
